Set: Glipizide-2500 mg/kg in CMC-Rat-Liver-1d
Species: Rattus norvegicus
Database: Enrichr library DrugMatrix
Set type: genes differentially expressed in rat or human cells and tissues after a compound
Resource: https://ntp.niehs.nih.gov/drugmatrix/

Up-regulated or higher (290):
Abcb11, Abcc2, Abhd2, Acaa1b, Acaa2, Acadl, Acadm, Acat1, Acox1, Acox2, Acsl4, Acss2, Adi1, Adora3, Adtrp, Ahcy, Aifm1, Ak2, Akr7a3, Akt2, Alad, Alb, Ang, Ankrd46, Anpep,
Aox1, Ap2m1, Apcs, Apoa1, Apoa2, Apoa5, Apoe, Arf4, Arg1, As3mt, Asgr1, Aspg, Atp5f1a, Atp5f1c, Atp5mf, Atp5pb, Atp6ap2, Bag3, Bcap31, Bri3, Btf3, C13h1orf115, C2, C3, C4bpb,
C7h8orf82, C9, Ca5a, Cbs, Cdk9, Cdo1, Cdv3l1, Cept1, Ces1e, Cfap20, Cfi, Chmp5, Cltc, Comt, Cops4, Cp, Cpn1, Cpt1a, Cpt2, Cr1l, Crot, Csad, Ctsf, Ctsl, Cxcl11,
Cyp1a2, Cyp2c6, Cyp2e1, Cyp2j3, Cyp3a18, Cyp3a23-3a1, Cyp51, Dcxr, Ddc, Ddx27, Decr1, Dpp4, Dpyd, Ebp, Eef2, Ehhadh, Eif3g, Eif3h, Emc3, Ephx1, Ephx2, Erlin1, Esd, F10, F5,
Fabp1, Fads1, Fads2, Fmo1, Fmo3, Fyttd1, Gabarap, Gadd45a, Gdf15, Glod5, Glul, Glyatl2, Gne, Grpel1, Gsap, Gsta2, Gstm1, Hacl1, Hadh, Hadhb, Hao2, Hdip1, Herpud1, Hexa, Hhex,
Hmgcs1, Hnrnpk, Hnrnpm, Hpn, Hprt1, Hsbp1, Hsd17b2, Hspa8, Idi1, Il6r, Inhbe, Itih3, Itih4, Ivns1abp, Jade1, Jtb, Kdelr1, Klkb1, Lgals8, Lmbrd1, LOC679725, Lrpprc, Lurap1l, Lypla2, Lyplal1,
Map2k5, Masp1, Mat1a, Mbl1, Mfsd2a, Minpp1, Mpst, Mrpl18, Mrps30, Msmo1, Mtarc2, Mtss1, Mxd4, Net1, Nherf1, Nipsnap1, Nipsnap3a, Nme1, Nop53, Npc2, Npm1, Nr1i2, Nrep, Os9, Osbpl9,
Osgin1, Pah, Pbld1, Pcbp1, Pcca, Pccb, Pck1, Pdia3, Pfkfb1, Pigr, Pkp2, Plbd2, Plcg1, Plpbp, Pnpla2, Pnrc2, Pon1, Pon2, Ppcs, Ppp1cb, Prdx1, Prkd3, Proc, Prph, Psmc1,
Psmd2, Psme1, Ptcd3, Pxmp4, Rab5if, Rack1, Rbbp7, Rbp1, Rcl1, Rdh16, Reep6, Retreg1, RGD1564906, RGD1565157, RGD1565889, Rida, Rnase4, Rnf128, Rnf130, Rpl10a, Rpl6, Rps11, Rps19, Rps5, Rps8,
Rpsa, Rreb1, Scarb1, Scp2, Sds, Sec11a, Serp1, Serpina3c, Serpina3n, Serpind1, Serping1, Slc10a1, Slc22a18, Slc22a7, Slc25a30, Slc26a8, Slc27a2, Slc37a4, Slc38a2, Slc38a3, Slc66a2, Slco2b1, Snrnp25, Snrpel1, Snx5,
Sod1, Sorbs1, Sparc, Spp2, Srd5a1, Srsf5, Stard10, Stat3, Stmp1, Sts, Stt3b, Sult1a1, SULT1C1, Sult2a1, Tars1, Tcp1, Tgoln2, Tm4sf4, Tmed9, Tmem150a, Tpt1, Trak1, Tram1, Tspan12, Ttc19,
Ttn, Txn1, Ugdh, UGT1A6, Upb1, Uqcrc2, Uqcrh, Vegfa, Vtn, Wbp1l, Wsb2, Xylb, Zeb1, Zfp354a, Zfp598

Down-regulated or lower (310):
Stac3, Psmb10, Mrfap1, Eif4g2, Slc19a2, RGD1561181, Baat, Gclc, Tagln2, Tmem205, Ndufb5, Mrpl53, Mgat3, Slc34a2, Fermt2, Creg1, Mgst1, Samm50, Ldha, Mpnd, Gars1, Cd14, Adh1c, C1qa, Ibsp,
Sert1, Dapk1, Nptxr, Adipor2, Rps6, Isca2, Sdf2l1, Capn15, Phb2, LOC120101643, Oas1k, Cmtr1, Furin, Emc10, Cdh1, Cisd1, Tmem53, Clec4f, Rps10, Cyp2c11, Gnmt, Psma5, S100a16, Hsd3b7, Atp5mc1,
Sumo3, Psmc2, Ciao2a, Pkdcc, Araf, C18h18orf32, Nop10, Anapc11, Hmga2, Ndufb8, Dusp2, St3gal6, Mpc1, Hspe1, Ppa1, Wfdc2, Pnp, Tmem176a, Serpina3m, Psmb3, Yipf1, Vps51, Tmem97, Ivd, Gcgr,
Acta2, Tmem256, Cyp7a1, Rrp7a, Ndufv2, Depp1, Rps20, Smad5, Itpa, Rps17, Pdia5, Mrps16, Tyrobp, Tmem14c, Rps15, Sec22b, Cpb2, Ccdc167, Hrg, Psma1, Eef1b2, Tln2, Mtarc1, Gc, Mal2,
Rpl39, Med21, Cstb, Arhgef19, Cope, Bmal1, Amfr, Hspa5, Ugt2b15, Cyp2c22, Cyp2f4, P4hb, Lamtor1, Cxcl12, Prdx4, Tuba1b, Gamt, C4bpa, Tmem147, Rbpms2, Nr1h4, Taldo1, Pklr, Mrps7, Manf,
Ghdc, Mrps23, Psme4, Ctsc, Aldh16a1, Fetub, Stat2, Akr1a1, Prodh2, Pabir1, Psmb4, Gdi2, Rnf10, Smim14, Smagp, Mrpl28, Echs1, Banf1, Tmed7, Haao, Mrpl15, Cnot8, Tsku, Trappc1, Smpd1,
Sdhb, Cth, Psma2, Dnpep, G6pc1, Fndc3a, Ldhal1, Ccl6, Ssr2, Lage3, Selenop, Cops9, Ubl3, Hacd2, Mrps24, Nit2, Atp6v0b, Acly, Ca3, Rpl12, Pex5, Znrf1, Slc6a18, Bkgd, Popdc2,
Clpx, Csrp1, Tfrc, Serpini2, Crem, Tat, Oaf, Itm2c, Akr1d1, Rab11a, Fam120a, Grhpr, Sigmar1, Pkig, Shmt2, LOC100125365, Tmbim6, Cmbl, Pmvk, Gldc, Tmpo, Ankrd13c, Tbca, Parp16, Inmt,
Pgk1, Gstt3, Amacr, Pacc1, Pdcd6ip, Cyp2a2, Sephs2, Stmn1, Abtb2, Slc39a4, LOC302085, Rpl23, Tsc22d1, Gjb1, Ntmt1, Naxe, Pecr, Insig2, Mtch2, Rexo2, Atp5mc2, Gbe1, Carhsp1, Ppp1r3c, Rarres2,
Khk, Pfdn1, Selenof, Atp1b1, Cnppd1, Ndufb10, Msrb1, HSD3B, Apoc1, Napa, G0s2, Bola1, Cib2, Cmpk1, Ssna1, RGD1309362, Gnpnat1, Kctd6, Lamtor2, Ugp2, Selenow, Ces1c, Atp5mc3, Mogs, Ttc13,
Scn4a, RT1-Da, Icam1, Lman1, Dnajc15, Rpl32, Id2, Orm1, Hal, Asic3, Kcna2, Mrps25, Mrps5, Ran, Snw1, Dram2, Ltbp4, Kgd4, Mif, Bsg, Perp, Me1, Tubb4b, Pnrc1, Slc6a13,
Lamp2, Dusp3, Slc25a25, Dnase1l3, LOC690768, Rdh7, Gckr, Ddx50, Use1, Cdc50a, Cox7b, Adprs, Uqcc2, Kank1, Ppp4r3a, Abi1, Nlgn2, Tacr1, Rbis, Pdia4, Psmb7, Slpi, Babam2, Pgap6, Rpl35a,
Fkbp11, Cul3, Rcbtb2, Hspb8, Ethe1, Fasn, Acsl1, Zfand6, Avpr1a, Fth1
